CPC006 NCIH1836 6H-ag14361-25.0
Homo sapiens, Enrichr library LINCS L1000 Chem Pert

Set type: genes differentially expressed after treatment with a drug or compound
Resource: https://clue.io/

Up-regulated or higher (130):
ABCA5, ADAMTS8, ADRA2A, ADRA2B, AGER, ALMS1, ANKRA2, APBA1, APOA1, ARHGAP19, ATF2, ATP2B1, ATP5F1D, ATP6V0A2, ATXN2L, AVEN, BAHCC1, BBIP1, BLTP1, BTG1, CALU, CAPG, CAPN10, CCL17, CLCNKB,
CLN8, COPZ1, CYP51A1, DECR2, DICER1, DMWD, DPT, DPYSL4, EDA, ENDOU, FAM234B, FAM53B, FHL2, FKBP1A, GJB5, GJD2, GRM5, GSAP, GTF2H2B, HACL2, HAX1, HBB, HEMK1, HNRNPA3, HTR5A,
ICA1, IFNW1, IFT81, IGFALS, IL22RA1, IL2RB, INF2, ING1, ITGA2B, ITGA8, IVNS1ABP, KAZN, KDM4A, KHDRBS3, KIAA0509, KIF22, KRT34, LIMCH1, MCOLN1, MIS18A, MTCL1, MTMR1, NABP1, NEU2, NOX4,
NPAS2, NPHS1, NPR2, NR0B1, NR0B2, NUDT21, OCEL1, P2RY2, PAX4, PDE4A, PDE4DIP, PHC1, PIP4K2A, PLCE1, POLR1HASP, POU5F1P4, PPFIA1, PPFIBP2, PPIA, PRDM1, PRDM5, PRPF18, PRPSAP2, PSMB5, PTPRO,
RAB3GAP1, RETSAT, RPAIN, RTN3, SEC63, SNX11, SYK, TAF1D, TAFAZZIN, TBC1D1, TBX10, TCF12, TCP11L1, TGFB2, TGFBR2, TGM3, TMEM97, TNPO2, UBAP2L, WNT7A, WSB2, ZNF148, ZNF839, ZNF84, ZNF93,
ZNHIT1, ZNRF4, ZP2, ZPBP, ZRSR2

Down-regulated or lower (102):
- NNT (nicotinamide nucleotide transhydrogenase)
- JMJD6 (jumonji domain containing 6, arginine demethylase and lysine hydroxylase)
- FCER1G (Fc epsilon receptor Ig)
- CD59 (CD59 molecule (CD59 blood group))
- ZMYM2 (zinc finger MYM-type containing 2)
- SHB (SH2 domain containing adaptor protein B)
- DPY19L2P2 (DPY19L2 pseudogene 2)
- CCDC33 (coiled-coil domain containing 33)
- CNPY2 (canopy FGF signaling regulator 2)
- PUM2 (pumilio RNA binding family member 2)
- DHRS12 (dehydrogenase/reductase 12)
- IL6 (interleukin 6)
- RPL39L (ribosomal protein L39 like)
- ARL1 (ARF like GTPase 1)
- MYL9 (myosin light chain 9)
- GYS1 (glycogen synthase 1)
- CENPC (centromere protein C)
- HIKESHI (heat shock protein nuclear import factor hikeshi)
- CDK14 (cyclin dependent kinase 14)
- DHRS2 (dehydrogenase/reductase 2)
- ANKRD36BP2 (ankyrin repeat domain 36B pseudogene 2)
- EML3 (EMAP like 3)
- ENGASE (endo-beta-N-acetylglucosaminidase)
- RSU1 (Ras suppressor protein 1)
- SLC75A1 (solute carrier family 75 member 1)
- FBXW7 (F-box and WD repeat domain containing 7)
- SORBS3 (sorbin and SH3 domain containing 3)
- NGRN (neugrin, neurite outgrowth associated)
- G6PC2 (glucose-6-phosphatase catalytic subunit 2)
- ASS1 (argininosuccinate synthase 1)
- ATRN (attractin)
- CEP83 (centrosomal protein 83)
- BSPRY (B-box and SPRY domain containing)
- IKBKE (inhibitor of nuclear factor kappa B kinase subunit epsilon)
- RAB21 (RAB21, member RAS oncogene family)
- CALM1 (calmodulin 1)
- MACF1 (microtubule actin crosslinking factor 1)
- CDK2 (cyclin dependent kinase 2)
- DAG1 (dystroglycan 1)
- HYOU1 (hypoxia up-regulated 1)
- ARHGAP25 (Rho GTPase activating protein 25)
- SMC1A (structural maintenance of chromosomes 1A)
- CD81 (CD81 molecule)
- GRB10 (growth factor receptor bound protein 10)
- ATP6V1D (ATPase H+ transporting V1 subunit D)
- HEBP1 (heme binding protein 1)
- DMAC2L (distal membrane arm assembly component 2 like)
- ERBB2 (erb-b2 receptor tyrosine kinase 2)
- DNAJC4 (DnaJ heat shock protein family (Hsp40) member C4)
- HFE (homeostatic iron regulator)
- CRISP3 (cysteine rich secretory protein 3)
- MRPL19 (mitochondrial ribosomal protein L19)
- FH (fumarate hydratase)
- AMPD3 (adenosine monophosphate deaminase 3)
- CDC6 (cell division cycle 6)
- RAB3GAP1 (RAB3 GTPase activating protein catalytic subunit 1)
- GAR1 (GAR1 ribonucleoprotein)
- SLC25A16 (solute carrier family 25 member 16)
- CCDC40 (coiled-coil domain 40 molecular ruler complex subunit)
- EGFR (epidermal growth factor receptor)
- COL8A1 (collagen type VIII alpha 1 chain)
- EXOSC5 (exosome component 5)
- CXCR4 (C-X-C motif chemokine receptor 4)
- IGF2R (insulin like growth factor 2 receptor)
- ZNF586 (zinc finger protein 586)
- ACAT1 (acetyl-CoA acetyltransferase 1)
- ANKRD12 (ankyrin repeat domain 12)
- SQOR (sulfide quinone oxidoreductase)
- DKFZP547G183
- IQGAP1 (IQ motif containing GTPase activating protein 1)
- FBXL6 (F-box and leucine rich repeat protein 6)
- HNF4A (hepatocyte nuclear factor 4 alpha)
- HPRT1 (hypoxanthine phosphoribosyltransferase 1)
- CYLC1 (cylicin 1)
- ZNF862 (zinc finger protein 862)
- CLTB (clathrin light chain B)
- ARL3 (ARF like GTPase 3)
- HLTF (helicase like transcription factor)
- JADE2 (jade family PHD finger 2)
- ASGR1 (asialoglycoprotein receptor 1)
- CEP97 (centrosomal protein 97)
- FCAR (Fc alpha receptor)
- BABAM2 (BRISC and BRCA1 A complex member 2)
- CHIC2 (cysteine rich hydrophobic domain 2)
- EP300 (EP300 lysine acetyltransferase)
- SPAG7 (sperm associated antigen 7)
- PPIG (peptidylprolyl isomerase G)
- FAM163A (family with sequence similarity 163 member A)
- BAD (BCL2 associated agonist of cell death)
- COASY (Coenzyme A synthase)
- HLF (HLF transcription factor, PAR bZIP family member)
- B3GAT3 (beta-1,3-glucuronyltransferase 3)
- CROCC (ciliary rootlet coiled-coil, rootletin)
- MYDGF (myeloid derived growth factor)
- CRK (CRK proto-oncogene, adaptor protein)
- CHMP6 (charged multivesicular body protein 6)
- DTL (denticleless E3 ubiquitin protein ligase adapter)
- CALR (calreticulin)
- CASKIN2 (CASK interacting protein 2)
- ESRRA (estrogen related receptor alpha)
- ARSL (arylsulfatase L)
- OXCT1 (3-oxoacid CoA-transferase 1)
